# LJP009 HA1E 24H-mitoxantrone-10

Organism: Homo sapiens
Source: Enrichr library LINCS L1000 Chem Pert
Set type: genes differentially expressed after treatment with a drug or compound
Resource: https://clue.io/

Up-regulated or higher (56):
ADH1B, ADIRF, ADRA2A, BLNK, C2, CD302, CD36, COLEC12, CXCL13, DNAJC12, DNAJC6, ENPP1, ETS2, FOLR1, G0S2, GNG12, GPC4, GSTM3, GULP1, HLA-DMA, HSPD1, IGFBP2, IGHM, IL6ST, IRF8,
KCTD12, KLF4, LY96, MAGEA3, MAGEA6, MCUR1, MEF2C, NCK2, NDN, NRIP1, PAN2, PECR, PLAAT3, PLPP2, PRKAR2B, RNASE6, RPS5, RUBCNL, SCD5, SEL1L3, SELENOP, SLC25A14, SLC35E3, SOCS2, STC1,
STS, TCF4, TCL1A, THY1, TLR4, WLS

Down-regulated or lower (59):
ACD ANXA1 ARID4B AZGP1 BAG3 BCL6 BTG1 C2CD5 CCNB1 CLIC3 CRISP3 DNAJB1 DUSP11 ELAVL1 FZD7 GABRP GADD45B GALNT6 GPATCH8 GYG1 HMGCS1 IER2 IER3 IL1R2 JUNB
KIF20A KLK5 KRT14 KRT7 LGALS1 LTF MGP MTRR NEDD9 NIBAN1 NIT1 NUP62 PAM PLN PTPRK RAB4A S100P SCGB2A1 SCGB2A2 SERPINA1 SFRP1 SH3YL1 SLC1A1 SLC5A3 SLPI
TACSTD2 TCEAL2 TCN1 TES TUBB6 UGP2 WWTR1 ZFAND5 ZIC1
